Organism: Homo sapiens
Source: Enrichr library LINCS L1000 Chem Pert
Set type: genes differentially expressed after treatment with a drug or compound
Resource: https://clue.io/

Up-regulated or higher (99):
- ADA (adenosine deaminase)
- ADAMTS7 (ADAM metallopeptidase with thrombospondin type 1 motif 7)
- ADGRL4 (adhesion G protein-coupled receptor L4)
- ADO (2-aminoethanethiol dioxygenase)
- ADRA2A (adrenoceptor alpha 2A)
- AK2 (adenylate kinase 2)
- ALDOC (aldolase, fructose-bisphosphate C)
- AMACR (alpha-methylacyl-CoA racemase)
- AMDHD2 (amidohydrolase domain containing 2)
- API5 (apoptosis inhibitor 5)
- APOE (apolipoprotein E)
- ARHGAP28 (Rho GTPase activating protein 28)
- ASMT (acetylserotonin O-methyltransferase)
- ATN1 (atrophin 1)
- ATP6V0C (ATPase H+ transporting V0 subunit c)
- ATP6V0E2 (ATPase H+ transporting V0 subunit e2)
- ATP9A (ATPase phospholipid transporting 9A)
- BAHCC1 (BAH domain and coiled-coil containing 1)
- BAP1 (BRCA1 associated deubiquitinase 1)
- BCLAF1 (BCL2 associated transcription factor 1)
- BHLHE40 (basic helix-loop-helix family member e40)
- CA14 (carbonic anhydrase 14)
- CACNG4 (calcium voltage-gated channel auxiliary subunit gamma 4)
- CACNG5 (calcium voltage-gated channel auxiliary subunit gamma 5)
- CALU (calumenin)
- CARMIL1 (capping protein regulator and myosin 1 linker 1)
- CBR3 (carbonyl reductase 3)
- CCDC6 (coiled-coil domain containing 6)
- CD3G (CD3 gamma subunit of T-cell receptor complex)
- CD4 (CD4 molecule)
- CEBPD (CCAAT enhancer binding protein delta)
- CGGBP1 (CGG triplet repeat binding protein 1)
- CISD1 (CDGSH iron sulfur domain 1)
- CKB (creatine kinase B)
- COQ8A (coenzyme Q8A)
- CREBZF (CREB/ATF bZIP transcription factor)
- CSH1 (chorionic somatomammotropin hormone 1)
- CTRL (chymotrypsin like)
- CUL4B (cullin 4B)
- CXCR4 (C-X-C motif chemokine receptor 4)
- CYLD (CYLD lysine 63 deubiquitinase)
- CYP3A7 (cytochrome P450 family 3 subfamily A member 7)
- CYP4F12 (cytochrome P450 family 4 subfamily F member 12)
- CYSLTR2 (cysteinyl leukotriene receptor 2)
- DDIT4 (DNA damage inducible transcript 4)
- DYRK1B (dual specificity tyrosine phosphorylation regulated kinase 1B)
- ECH1 (enoyl-CoA hydratase 1)
- EDEM1 (ER degradation enhancing alpha-mannosidase like protein 1)
- ELAC1 (elaC ribonuclease Z 1)
- ELAC2 (elaC ribonuclease Z 2)
- ERAP1 (endoplasmic reticulum aminopeptidase 1)
- FAM149B1 (family with sequence similarity 149 member B1)
- FBXL12 (F-box and leucine rich repeat protein 12)
- FEZ2 (fasciculation and elongation protein zeta 2)
- FGF5 (fibroblast growth factor 5)
- FOLH1 (folate hydrolase 1)
- GAR1 (GAR1 ribonucleoprotein)
- GPR137 (G protein-coupled receptor 137)
- GUCA1B (guanylate cyclase activator 1B)
- GYPA (glycophorin A (MNS blood group))
- HABP4 (hyaluronan binding protein 4)
- HDAC6 (histone deacetylase 6)
- HDC (histidine decarboxylase)
- HLA-DQB1 (major histocompatibility complex, class II, DQ beta 1)
- HNRNPH2 (heterogeneous nuclear ribonucleoprotein H2)
- HOMER2 (homer scaffold protein 2)
- HOXB9 (homeobox B9)
- HSD17B11 (hydroxysteroid 17-beta dehydrogenase 11)
- IDUA (alpha-L-iduronidase)
- IGF1R (insulin like growth factor 1 receptor)
- ITGBL1 (integrin subunit beta like 1)
- ITPR1 (inositol 1,4,5-trisphosphate receptor type 1)
- JPT2 (Jupiter microtubule associated homolog 2)
- LGI1 (leucine rich glioma inactivated 1)
- LINC01565 (long independently transcribed non-coding RNA 1565)
- LRPAP1 (LDL receptor related protein associated protein 1)
- MVB12B (multivesicular body subunit 12B)
- MVP (major vault protein)
- NPRL3 (NPR3 like, GATOR1 complex subunit)
- NR3C1 (nuclear receptor subfamily 3 group C member 1)
- OXSR1 (oxidative stress responsive kinase 1)
- PCGF2 (polycomb group ring finger 2)
- PDE4DIP (phosphodiesterase 4D interacting protein)
- PKP3 (plakophilin 3)
- PMAIP1 (phorbol-12-myristate-13-acetate-induced protein 1)
- PPP6R1 (protein phosphatase 6 regulatory subunit 1)
- PRKAR1A (protein kinase cAMP-dependent type I regulatory subunit alpha)
- PRKAR1B (protein kinase cAMP-dependent type I regulatory subunit beta)
- SLC35A1 (solute carrier family 35 member A1)
- SMNDC1 (survival motor neuron domain containing 1)
- SORBS3 (sorbin and SH3 domain containing 3)
- SQSTM1 (sequestosome 1)
- TMCO1 (transmembrane and coiled-coil domains 1)
- TOMM70 (translocase of outer mitochondrial membrane 70)
- UBQLN2 (ubiquilin 2)
- UTP14A (UTP14A small subunit processome component)
- XPNPEP1 (X-prolyl aminopeptidase 1)
- ZNF821 (zinc finger protein 821)
- ZNF83 (zinc finger protein 83)

Down-regulated or lower (84):
- HSP90B1 (heat shock protein 90 beta family member 1)
- FKBP1A (FKBP prolyl isomerase 1A)
- NUP133 (nucleoporin 133)
- GYG1 (glycogenin 1)
- DVL1 (dishevelled segment polarity protein 1)
- NCK2 (NCK adaptor protein 2)
- APMAP (adipocyte plasma membrane associated protein)
- ATG4B (autophagy related 4B cysteine peptidase)
- PREP (prolyl endopeptidase)
- ZSWIM1 (zinc finger SWIM-type containing 1)
- HSPH1 (heat shock protein family H (Hsp110) member 1)
- FZR1 (fizzy and cell division cycle 20 related 1)
- GBE1 (1,4-alpha-glucan branching enzyme 1)
- CD55 (CD55 molecule (Cromer blood group))
- NREP (neuronal regeneration related protein)
- BIRC3 (baculoviral IAP repeat containing 3)
- COPS8 (COP9 signalosome subunit 8)
- TM4SF1 (transmembrane 4 L six family member 1)
- CNTFR (ciliary neurotrophic factor receptor)
- HFE (homeostatic iron regulator)
- GTF2E1 (general transcription factor IIE subunit 1)
- EPS8L1 (EPS8 signaling adaptor L1)
- FRS3 (fibroblast growth factor receptor substrate 3)
- IGFBP1 (insulin like growth factor binding protein 1)
- ZNF586 (zinc finger protein 586)
- CASK (calcium/calmodulin dependent serine protein kinase)
- AGGF1 (angiogenic factor with G-patch and FHA domains 1)
- CENPC (centromere protein C)
- TGM2 (transglutaminase 2)
- ABHD2 (abhydrolase domain containing 2, acylglycerol lipase)
- HSPA1L (heat shock protein family A (Hsp70) member 1 like)
- SPINK2 (serine peptidase inhibitor Kazal type 2)
- HMOX1 (heme oxygenase 1)
- ADRB3 (adrenoceptor beta 3)
- ZSCAN2 (zinc finger and SCAN domain containing 2)
- EPOR (erythropoietin receptor)
- TMEM230 (transmembrane protein 230)
- AP3S2 (adaptor related protein complex 3 subunit sigma 2)
- TBC1D1 (TBC1 domain family member 1)
- AMZ2 (archaelysin family metallopeptidase 2)
- BZW1 (basic leucine zipper and W2 domains 1)
- NQO2 (N-ribosyldihydronicotinamide:quinone dehydrogenase 2)
- MELK (maternal embryonic leucine zipper kinase)
- KCND3 (potassium voltage-gated channel subfamily D member 3)
- FASTKD5 (FASTK mitochondrial RNA regulator 5)
- CASC3 (CASC3 exon junction complex subunit)
- MMP1 (matrix metallopeptidase 1)
- IPO7 (importin 7)
- PHF24 (PHD finger protein 24)
- CRISP3 (cysteine rich secretory protein 3)
- IGHM (immunoglobulin heavy constant mu)
- ZXDB (zinc finger X-linked duplicated B)
- ALDH1A3 (aldehyde dehydrogenase 1 family member A3)
- EML3 (EMAP like 3)
- COPB2 (coat protein complex I subunit beta 2)
- LDAH (lipid droplet associated hydrolase)
- CALD1 (caldesmon 1)
- ZWILCH (zwilch kinetochore protein)
- LMF2 (lipase maturation factor 2)
- FLJ42627 (uncharacterized LOC645644)
- COL10A1 (collagen type X alpha 1 chain)
- ANXA2P3 (annexin A2 pseudogene 3)
- PRX (periaxin)
- ZXDC (ZXD family zinc finger C)
- PUF60 (poly(U) binding splicing factor 60)
- ALDH18A1 (aldehyde dehydrogenase 18 family member A1)
- FAM135A (family with sequence similarity 135 member A)
- CACTIN (cactin, spliceosome C complex subunit)
- BAX (BCL2 associated X, apoptosis regulator)
- H2BC8 (H2B clustered histone 8)
- GSTK1 (glutathione S-transferase kappa 1)
- PRPSAP2 (phosphoribosyl pyrophosphate synthetase associated protein 2)
- ASS1 (argininosuccinate synthase 1)
- GULP1 (GULP PTB domain containing engulfment adaptor 1)
- CDC14B (cell division cycle 14B)
- ATP6V0A2 (ATPase H+ transporting V0 subunit a2)
- DRICH1 (aspartate rich 1)
- HLA-DRA (major histocompatibility complex, class II, DR alpha)
- DICER1 (dicer 1, ribonuclease III)
- DOCK6 (dedicator of cytokinesis 6)
- AKAP7 (A-kinase anchoring protein 7)
- ACAA1 (acetyl-CoA acyltransferase 1)
- COL4A3 (collagen type IV alpha 3 chain)
- ZSCAN5A (zinc finger and SCAN domain containing 5A)

Gene set: CPC006 A673 6H-emetine dihydrochloride hydrate (74)-0.63
